Gene list: Tbk1 Impacts Als Sod1 GSE146141 1
Species: Mus musculus
Database: Enrichr library RNAseq Automatic GEO Signatures Mouse
Study: GSE146141
Set type: genes differentially expressed between conditions of a GEO RNA-seq study

Up-regulated or higher (250):
Gm10221 Ube2v2 Wwp1 Fmr1 Zmym1 Ocrl Dpy19l1 Cep170 Snx14 mt-Nd4l Dld Mtus1 Atp2c1 Cep290 Dhx36 Racgap1 Pals1 Hbs1l Uhmk1 Elapor2 Ptges3-ps Or51ab3 Txndc16 Trim23 Hacd1
Ccdc186 Cryzl1 Zfp148 Prkdc Gm20716 Tax1bp1 Cab39l Hspd1 Gm14399 Rab39b Chm Fam199x Ccdc127 Phtf2 Gm6863 Cct5 Bltp1 Ncan 2610021A01Rik Ccdc88a Gm8355 Hsp90aa1 Zfp322a Gpr137c Csnk2a1
Dmtf1 Fsd1l Cebpzos Gm10123 Gabra2 Gphn B3galt1 Ccp110 Rtn4 Dpp8 Lrp1b Hddc3 Tbc1d19 Scai Cracd Synj2bp Cacybp Zmym4 Rpl38-ps2 Klhl9 Ireb2 GM20721 Hdgfl3 Rps6-ps4 Cdk17
Ncam2 Svip Pcdh9 Dhx15 Usp32 Lztfl1 Ssbp2 Pcm1 Gm13341 Ptpn4 Mtrex Rhobtb3 Zfp871 Rnf103 Sdhaf2 Xiap Spopl Zfp397 Kcnj10 Secisbp2l Pik3c2a GM21962 Pik3r3 Rb1cc1 Snx13
Ltn1 Syt4 Gm10297 Zfp644 Scin Appbp2 Cacna2d1 Hdac2 Uba3 Xpr1 Crbn Vma21 Marf1 Cadm2 Cdr1 Dzip3 Fem1b Ttc14 Acer3 Pex5l Setx Zfp738 Tmem33 Mrpl48-ps Arfgef1
Katnal1 Senp6 Ago3 Gm10171 Scoc 9330132A10Rik Cul2 Crebrf Hsph1 Rab1a Erbb4 Rps12l1 Zbtb41 Kbtbd3 Dnm1l Lars2 Stx7 Jmy Ccdc85a Gad2 Paip2 Csmd3 Tia1 Tardbp Slf1
Rab30 Spag9 Fundc2b Lrrc1 Sphkap Npepps mt-Atp8 Cops2 Pdcd5-ps Cyld GM21833 Taok1 Hdac9 Gpm6a Ncoa4 Gm13835 Pdha1 Gm38393 Ralgapb Hint3 Fbxo45 Caprin1 Rpl10a-ps1 Fastkd2 Rab3gap1
Akap11 Kcnj16 Rock2 Tasor Cdc50a Rap1a Far1 Ube2q2 Nr1d2 Nsd2 Tmx3 Timm22 Brinp3 Abcb7 Cnot3 Edem3 Evi5 GM11518 Arhgap5 Usp9x Fut9 Tcaf1 Gm4631 Trip11 Upp2
Ergic2 Srp54a Tubgcp5 Hapstr1 Xkr4 Gm10288 Sh3gl3 Zfp950 Paqr8 Phyh Srsf1 Gm13092 Txnl1 Ppp2r3c Strn Slc12a2 Dusp19 Phtf1 Stam Capza1 Gls Zfp654 Lnpk Uba6 Prdm2
Thnsl1 Rpl36a-ps2 Fbxo25 Etv1 Dcun1d1 Arl5a Ankrd13c Dnttip2 Spred1 Gm4202 Fcho2 Gpm6b Atl2 Gm10167 Kcnt2 Enpp1 Rwdd4a Sbno1 Cdc42bpa Rab2a Elmod2 Sfr1 Polb Stk3 Rab22a

Down-regulated or lower (250):
Vars1, Bola2, Hdc, Hes3, Rps20, Rnpepl1, Uqcr10, Pou3f1, Vasp, Rps11, Rpl18, Pltp, Ssbp4, Ubald1, Zdhhc18, Phc2, Rpl11, Bcl7c, Cox8a, Plcd1, Col7a1, Cirbp, Zfp865, Heg1, Pik3r5,
Limd2, Zyx, Rpl30, Mif, Prr13, Rnh1, Ptov1, Gm15185, Rps19, Rpl35a, Nrbp2, CR974586.1, Gaa, Phex, Gm5148, Rps27a, Rps28, Gstm1, Rpl27a, Arv1, Rpl29, Trim35, Ttyh2, Fau, Rpl38,
Rpl7a, Scarf2, Eif3f, Dda1, Rps5, Sod3, Gxylt2, Ccl2, Itgb6, Id3, Rpl37a, Slc48a1, Prkch, Rps27rt, Mrps24, Pdlim7, Msrb1, Crtc3, Eif1, Slc60a2c, Rps8, Ttyh1, Samd4b, Pp2d1, Rplp0,
Glb1l, Zfp580, Dchs1, Rpl36-ps12, Scap, Sorcs2, Sf3b4, Ptpn7, Fscn1, Snrpb, Pdcd5, Zfas1, G6pc3, 1700084J12Rik, C1qtnf4, Gdf1, Rps21, Atp5mc2, Zfp467, Kcnk13, Trabd2b, Med23, Tm2d2, Pou1f1, Plbd2,
Fbrsl1, Fbrs, Mcc, GM43796, Rasip1, Rpl36a, Rpl37, Rin1, Eif6, Cyp26b1, Rpl27, Rpl28, Brk1, Rps13, Crlf2, Lmna, Rplp1, Chadl, Cope, Bcl9l, Psmb5, AI413582, Ppdpf, Dad1, Rpl39,
Ndufb4, Nox1, Src, Rpl9, Vkorc1, Phgdh, Rpl31, Hyi, Cdk15, Zbtb20, Ssr4, Nnat, Tmem38b, Samtor, Capzb, Rps25, Epas1, Gpaa1, Irx1, Ndufv3, Clmb, Pnkp, Stra6, Rpl36, Zkscan17,
Rabac1, Clcn7, Ppia, Bloc1s1, Spns1, Ncln, Arl2, Rpl24, Rps12-ps3, Rps16, Psmb3, Rps9, Rpl13a, Rpl17-ps8, Lrg1, Cyb5r3, Rpl15, Trmt112, Rpl10, Ggact, Rpl5, Shisa4, Micos13, BC004004, Cox6a1,
Rps15, Rps14, Atp13a1, Arhgap22, Pdzd9, Ptgds, Rps2-ps10, Gm4149, Tmem219, Ccdc107, Chchd10, Jund, Nme2, Krtcap2, Rps23, Slc7a15, Rpl12, Atox1, Myo7a, Rpl27-ps3, Gm9443, Myl9, Rps6, Arnt2, Crabp2,
Rps18, Plxnd1, Fam89b, Rps10, Man2c1, Gpx4, Kxd1, Slx1b, Megf6, Pgls, Retsat, Ltbp4, Dmpk, Crip1, Idh2, Eif3g, Cldn5, Nop53, Lcn2, Cnn2, Sdhb, Gatad2a, Ndufa7, Gm29013, Rack1,
Rpl41, Uba52rt, Tnfaip2, Zdhhc4, Adrm1, Hdac7, Rpl10a, Rps7, Atp5mg, Slc6a13, Zfp362, Osr1, Tlnrd1, Nop56, Gng7, Cherp, Tbx18, Rpl13, Gm10177, Nbl1, Tmem256, Rps29, H2ac18, Ppp1r1b, Polr1d
